carboplatin DB00958 human GSE49577 sample 3174
Homo sapiens, Enrichr library Drug Perturbations from GEO

Study: GSE49577
Set type: genes differentially expressed after treatment with a drug or compound
Resource: http://www.ncbi.nlm.nih.gov/geo/

Up-regulated or higher (365):
CEP350, MIR29B2CHG, SPC24, NFYC, TCAP, GABPB2, ZFP36L1, TOR4A, BRD3, MIR574, LOC100190986, MAP3K1, MAGT1, ARL16, HKDC1, ITGA2, SDC4, TMEM106A, SPINK1, SERPINA5, DOP1B, FOXM1, PIM1, ZNF821, MCTS1,
BHLHE40, CXCL3, PHKA2, CXXC1, ERRFI1, PTGS2, GK5, USP49, DUSP8, CARMIL1, ULBP1, CSF2RA, TAGLN, HNRNPL, MARCKS, LAMP3, RASEF, THY1, ZNF652, PRR11, BMS1P1, CEACAM6, HSD17B7, SRSF6, TRIM38,
SPINK4, CDC42SE1, ALPP, RNPS1, ADAM28, LOC100134868, KRT80, RNA28S5, PCED1B, NFKBIA, IL20RB, IER3, LOC100128288, FAM53C, C2orf68, HAUS2, FTH1P3, TENT5A, ZBED8L, KLHL27, AOC4P, USF1, CCBE1, AKR1C4, MIR1185-1,
IFI6, HLA-DMA, PALLD, TMEM47, FAM111A, TMEM74B, BTNL10P, VEGFA, ASXL2, TNFRSF11B, RRAS, PI3, IGFBP6, ZNF69, ARL4C, TCN1, BCYRN1, CYCSP52, LOC100505715, TM4SF20, ITGB6, SLC7A5, RNU4-2, SLC71A3P, NEDD9,
STRN3, SNORA6, COA8, PARP12, WARS1, MIR2116, TDRD1, ADM2, SFXN1, AOPEP, LRRC37BP1, ACTN1, PNPT1, YIPF6, TUBA4A, TMEM45B, SERPINA3, CDK2AP2, CXXC5, MMP7, RN7SK, UGGT1, IGFBP5, RIPOR1, AKR1C3,
MBD1, KRT6B, PGM5-AS1, GPRC5A, ADIRF, ATP1B1, HLA-H, MIR21, MIGA1, IL6, NUPR1, TNNT2, DKFZP564C152, CFP, PLCH2, NDE1, RNA18S5, FOXC1, RNA5S9, LYPD6B, ZNF324B, SLC26A4-AS1, KLF6, CLDN1, SNHG1,
S100P, GAS2L3, TRIM56, COPG1, PERP, CSRNP1, CEBPG, KLHL28, LINC01107, HBEGF, SPRR1A, E2F2, MSI1, KRT7, FKBP14, NUDCD3, SIAH2, ETS1, BBX, RNU4-1, MSRB2, ZNF573, CDKN1A, KRT6A, DIP2C,
CHST3, GUSBP2, HSPA6, NFE2L1, MT1A, WDR74, KLF5, AVPI1, SLPI, FKBP4, SYNJ2BP, FOXP1-IT1, BARD1, AFAP1L2, FAM222B, NES, RAB32, FLNB, CA12, SYT13, BLZF1, AKR1B10, CXCL8, ZNF223, ASNS,
YJEFN3, MRPS18A, RYBP, SMCR5, LAMC2, IRF2BPL, PPP1R14C, LMOD3, SYNRG, APOE, PPP1R18, CTSB, ITPK1-AS1, WDR82, FTL, ISG15, STC2, SNORA28, MFGE8, CX3CL1, ZBTB35, PSPH, ZNF773, HLA-F, TCIM,
ZBED3, LOC729603, SAMD9, MMP1, MMP12, SLC9A7, HERC5, TNPO3, CST6, FSTL3, MXRA5, TTC17, RAMP2-AS1, PCGF2, TXNIP, MBD4, ONECUT2, SNORD32A, RPL14, JAG1, PMEPA1, B4GALT1, N4BP2, NLRP8, ZFAND2B,
UGT1A10, ZNF786, SLC1A4, FLOT1, WNT7A, BAMBI, TRIB3, DHRS3, TM6SF1, TUBB3, MCM8, LOXL4, SLC3A2, DTX3L, CXCL1, BIN3, SOX4, SLC20A1, LOC100128398, KAT2A, MT1X, CFLAR, CPXM1, ADAM17, GFOD1,
NUBPL, SERPINE2, COL7A1, MTMR11, LOC286437, GSDMB, MINDY2, SLC40A1, CTSE, TSPAN14, HLA-DRB5, EIF2AK4, FLRT3, GOLGA6L6, PSENEN, REL, PGGHG, INHBE, XIAP, FOSB, PMAIP1, LMAN2, THBS1, AKR1B15, TBL1X,
WASH7P, LMBR1L, EVI5, DDX51, PHGDH, KRT17, TPI1P2, EEF1A2, CYP2C18, PLSCR1, SLC5A8, TNNT1, VHL, CEACAM5, AHNAK2, CAMTA1, BAG6, EDN1, OGA, PON3, LGALS1, TNF, CFTR, RPL7L1, PIGX,
RAX2, TMEM191A, ZKSCAN1, STRIP2, ANXA1, MOGAT1, LEP, MT2A, ZNF738, EIF2S2, ZNF281, AP1S3, DCP1B, ZNF486, RHBDL2, HACD4, PRSS3, PRAMEF17, FAM133CP, MSN, HSPA1B, ENO2, RSPRY1, DUSP19, AMOTL2,
SH3BP2, LIMCH1, HLA-DRB6, UBA7, DDIT3, SLC16A3, ZNF121, TRIM15, SIK1, SNORD48, KRT16, ZNFX1, LAMB2, ZCWPW1, ETS2

Down-regulated or lower (235):
ABCA13 ABCB7 ABCC4 ACAT1 ACSM3 ACTL10 ACTL8 ADCY3 ADGRG2 AHCY ALDH1A3 AMOT ANPEP APOM AQP1 AQP2 ARFGEF2 ARHGAP44 ARHGDIB ARHGEF3 ARIH1 ARMC7 ARPC3 ASAP1-IT1 ASCL2
ATP5PO ATP6V1E2 B9D1 BCAR3 BCL2L10 BIN1 BPIFB1 C17orf58 C1orf53 C6orf136 CA8 CAPN1 CBX6 CCDC97 CCN3 CCNA2 CCNC CCT6B CCT8 CDK5R2 CFAP45 CHAMP1 CHST1 CLDN23 CLIC6
CMTR2 CNNM1 COL13A1 COL4A2 COQ8A COTL1 COX7B CPLX1 CPS1 CPVL CRABP2 CREBZF CSTF2 CXorf38 CYBA CYP2E1 CYP4X1 CYYR1 DDC DEDD2 DNAAF2 DNAJB13 DRAP1 EID2 ELAPOR1
ENPP4 EPDR1 EPHX4 EPN3 ERV3-1 ETFRF1 FAH FAM91A1 FLG FLII FOS FRMD4A FUCA1 FUOM GAGE12C GAGE12H GAGE4 GAGE5 GALNT18 GCNT3 GGACT GLDN GNB1L GPC4 GPR160
GPRC5B GTF2H5 H2AC25 H2BC12 HBA2 HMGCS2 HOXB8 HOXD1 HPDL IDE IGFBP2 IQCK ISOC2 ITGB2 ITLN1 KIF20A KIT KPNA5 LANCL1 LGALS2 LHX1 LOC389332 LRATD2 LRRC57 LTBR
LXN LY6E MACROD1 MAGOH MCUR1 MED25 MERTK MESP1 METAP1 MGP MIR1323 MLYCD MOK MPC2 MRS2 MSMB MUC1 MYPOP NAF1 NDUFAF6 NFIX NFXL1 NIPSNAP1 NIPSNAP2 NLGN1
NYNRIN OAF OAT PCDH19 PCSK7 PLA2G4F PLCL2 PLEKHJ1 PLEKHS1 PNKP POP1 PPARGC1B PRMT3 PROM1 PRR15L PRRT3 PRSS33 PSMA3 PSMD12 PSMD14 PSMG1 PTGDS QDPR RAC2 RAD23B
RAPGEF5 RARRES1 RFTN1 RPL29 RPS21 RPS26 RPS8 RSPH1 RUNX2 S100A8 S100A9 SACK1D SARS2 SCPEP1 SFRP5 SH3RF1 SIDT2 SLC16A2 SLC16A9 SLC20A2 SLC22A23 SLC25A35 SLC37A1 SLC4A1AP SLC52A2
SLC66A2 SNORA8 SNRNP27 SPACA3 SPARC SPATA31H1 SPHK2 SPNS2 SSBP1 STIL STK16 SUMO3 SUSD2 SYMPK SYNCRIP TF TFF3 THBS4 TMEM117 TNNC1 TSPAN33 TXK UNC93A UQCC5 VAMP7
VCP VGLL1 VPS26C VTCN1 WDR12 XAB2 ZC3H4 ZNF428 ZNF77 ZSCAN5A
